Gene set: CPC006 SW480 6H-su11652-10.0
Species: Homo sapiens
Database: Enrichr library LINCS L1000 Chem Pert
Set type: genes differentially expressed after treatment with a drug or compound
Resource: https://clue.io/

Up-regulated or higher (125):
NPAS2, ZWILCH, KBTBD2, AAGAB, IL16, COCH, OGT, CHD5, PGGT1B, NMT1, IGF1R, PHC1, ITCH, INTS9, LAP3, MAP3K7, PPP2R5B, KLHL9, IL12A, ZNHIT2, DICER1, HUS1, PRCP, ZNF783, XPNPEP2,
WASHC3, MOG, HSPG2, HUNK, KCNJ12, L1CAM, FAM131B, CPOX, AP1S1, PIGF, TAF6, IGFALS, CCND2, NPR1, NPBWR2, TM4SF1, KIF18B, WSB2, CBFA2T2, LOC100508797, COPS7B, BCL7C, SRCAP, ACRV1, KDM4A,
PIP4K2A, CCDC59, OAT, PPFIBP2, NTRK2, ODAD2, MPP3, BTN3A3, LTBP4, TMPRSS3, RELB, LAPTM5, LPAL2, OXA1L, HNF4G, STK38, NRXN2, RBKS, ALDH1L1, ANK1, PMP22, NEU2, HAVCR1, LOX, NPHS1,
ZNF787, CPNE6, ZNHIT3, ARID4B, MRPL24, PPIA, PPP2R5C, TDRD3, DLGAP4, AAK1, CCND1, RAB3GAP1, WNT7A, PKLR, PHKB, SYNRG, NOTCH1, RTN3, PRELP, DTNA, LEPR, INHBE, KLHL35, ZRSR2, ARID5B,
HDC, ZNF79, DNM1L, C11orf71, TNFRSF11B, NPAS1, CD44, POU3F2, LHCGR, ABHD6, KERA, PRR14, FOXC2, PATJ, P2RY13, EPB41L1, HYAL4, TF, RARB, ARSD, KCND3, JAG2, MELK, ZNHIT6, EXT1

Down-regulated or lower (91):
- CRYGC (crystallin gamma C)
- EAF2 (ELL associated factor 2)
- HNRNPH3 (heterogeneous nuclear ribonucleoprotein H3)
- ELK4 (ETS transcription factor ELK4)
- CNOT4 (CCR4-NOT transcription complex subunit 4)
- COL8A1 (collagen type VIII alpha 1 chain)
- ADGRE5 (adhesion G protein-coupled receptor E5)
- SATB1 (SATB homeobox 1)
- ARPP19 (cAMP regulated phosphoprotein 19)
- BAX (BCL2 associated X, apoptosis regulator)
- EML3 (EMAP like 3)
- DICER1 (dicer 1, ribonuclease III)
- BLNK (B cell linker)
- DKFZP547G183
- NCOA3 (nuclear receptor coactivator 3)
- ASAP3 (ArfGAP with SH3 domain, ankyrin repeat and PH domain 3)
- BTC (betacellulin)
- IKBKE (inhibitor of nuclear factor kappa B kinase subunit epsilon)
- CYTL1 (cytokine like 1)
- CRYBB1 (crystallin beta B1)
- LINC01565 (long independently transcribed non-coding RNA 1565)
- BMP7 (bone morphogenetic protein 7)
- MIR9-1HG (MIR9-1 host gene)
- FAM222B (family with sequence similarity 222 member B)
- DEPDC5 (DEP domain containing 5, GATOR1 subcomplex subunit)
- C9 (complement C9)
- EFCAB14 (EF-hand calcium binding domain 14)
- C10orf95 (chromosome 10 open reading frame 95)
- ACSBG1 (acyl-CoA synthetase bubblegum family member 1)
- AKT3 (AKT serine/threonine kinase 3)
- ARID1A (AT-rich interaction domain 1A)
- FH (fumarate hydratase)
- ADCK2 (aarF domain containing kinase 2)
- CYLC1 (cylicin 1)
- BCAT2 (branched chain amino acid transaminase 2)
- HNRNPH2 (heterogeneous nuclear ribonucleoprotein H2)
- FPGS (folylpolyglutamate synthase)
- DHRS2 (dehydrogenase/reductase 2)
- DHRS12 (dehydrogenase/reductase 12)
- TLR4 (toll like receptor 4)
- ABHD2 (abhydrolase domain containing 2, acylglycerol lipase)
- DIAPH1 (diaphanous related formin 1)
- BFAR (bifunctional apoptosis regulator)
- EPHX2 (epoxide hydrolase 2)
- ZNF862 (zinc finger protein 862)
- HCG4B (HLA complex group 4B)
- APOC4 (apolipoprotein C4)
- ABLIM1 (actin binding LIM protein 1)
- AK2 (adenylate kinase 2)
- DNAJC4 (DnaJ heat shock protein family (Hsp40) member C4)
- CHCHD7 (coiled-coil-helix-coiled-coil-helix domain containing 7)
- ASAH1 (N-acylsphingosine amidohydrolase 1)
- CNOT6 (CCR4-NOT transcription complex subunit 6)
- AP4E1 (adaptor related protein complex 4 subunit epsilon 1)
- FAM90A1 (family with sequence similarity 90 member A1)
- FBLN1 (fibulin 1)
- GABRR2 (gamma-aminobutyric acid type A receptor subunit rho2)
- ARMC9 (armadillo repeat containing 9)
- ILK (integrin linked kinase)
- GRN (granulin precursor)
- CRIPT (CXXC repeat containing interactor of PDZ3 domain)
- SPX (spexin hormone)
- ADGRB3 (adhesion G protein-coupled receptor B3)
- RAB27A (RAB27A, member RAS oncogene family)
- ATXN7L1 (ataxin 7 like 1)
- CEP85 (centrosomal protein 85)
- CDV3 (CDV3 homolog)
- CROCC (ciliary rootlet coiled-coil, rootletin)
- HLA-DMA (major histocompatibility complex, class II, DM alpha)
- PPIG (peptidylprolyl isomerase G)
- GDI2 (GDP dissociation inhibitor 2)
- CALR (calreticulin)
- DPT (dermatopontin)
- ARF1 (ARF GTPase 1)
- CYP3A43 (cytochrome P450 family 3 subfamily A member 43)
- NET1 (neuroepithelial cell transforming 1)
- EIF4EBP1 (eukaryotic translation initiation factor 4E binding protein 1)
- DSP (desmoplakin)
- RETREG2 (reticulophagy regulator family member 2)
- AP3S2 (adaptor related protein complex 3 subunit sigma 2)
- HCN2 (hyperpolarization activated cyclic nucleotide gated potassium and sodium channel 2)
- CPNE6 (copine 6)
- CRY2 (cryptochrome circadian regulator 2)
- GRIN1 (glutamate ionotropic receptor NMDA type subunit 1)
- VPS28 (VPS28 subunit of ESCRT-I)
- CEP83 (centrosomal protein 83)
- BABAM2 (BRISC and BRCA1 A complex member 2)
- CDC14B (cell division cycle 14B)
- CREB1 (cAMP responsive element binding protein 1)
- VPS72 (vacuolar protein sorting 72 homolog)
- BRCA2 (BRCA2 DNA repair associated)
